CPC006 U937 6H-azd-7545-a-22.2
Homo sapiens, Enrichr library LINCS L1000 Chem Pert

Set type: genes differentially expressed after treatment with a drug or compound
Resource: https://clue.io/

Up-regulated or higher (91):
ABHD6, ACAA2, ACSF2, ACTL7A, ADAM17, AFF1, ARHGAP19, BCL2, BMAL1, BTF3P11, CAPRIN1, CASKIN2, CCR1, CEP76, CHPF2, CLN3, COPS7B, COPS8, COPZ1, CPD, CPSF4, CTSZ, CYP2W1, CYP4A11, DAPK1,
DCAF11, DDX4, DDX47, DPT, EFNB2, EP300, EXT1, FASTKD5, FBXO21, FZD9, GCLC, HNRNPA3, HNRNPH2, HUNK, HUS1, IBTK, ICA1, IFNA16, IFNGR1, IFT122, IGHM, IMPG1, ITCH, ITGA8, JUN,
KAT8, KATNA1, KCNN4, KLHDC8A, KRT4, LILRB3, LIN7A, MLEC, MPZL1, NCK1, NPAS2, NR4A1, NRP1, OR10J1, PCLAF, PDGFRA, PEA15, PGM5, PHKA1, PICALM, PLCE1, PPP1CA, PRAMEF11, PRKX, PRMT8,
PWP1, RELB, RGS9, SLC25A13, SYNRG, TAF4, TALDO1, TANC2, TBC1D1, TCP11L1, TJAP1, TM4SF1, TNS2, TPI1, USP15, ZKSCAN4

Down-regulated or lower (43):
- WASF3 (WASP family member 3)
- CDK1 (cyclin dependent kinase 1)
- CBLB (Cbl proto-oncogene B)
- HSPA13 (heat shock protein family A (Hsp70) member 13)
- CHI3L1 (chitinase 3 like 1)
- HEMK1 (HemK methyltransferase 1, mitochondrial release factors N(5)-glutamine)
- SCRN1 (secernin 1)
- CNNM3 (cyclin and CBS domain divalent metal cation transport mediator 3)
- APBB2 (amyloid beta precursor protein binding family B member 2)
- ABCE1 (ATP binding cassette subfamily E member 1)
- LPGAT1 (lysophosphatidylglycerol acyltransferase 1)
- TSR3 (TSR3 ribosome maturation factor)
- ARID1A (AT-rich interaction domain 1A)
- DLEC1 (DLEC1 cilia and flagella associated protein)
- ARHGAP28 (Rho GTPase activating protein 28)
- GATA3 (GATA binding protein 3)
- DLK2 (delta like non-canonical Notch ligand 2)
- NQO2 (N-ribosyldihydronicotinamide:quinone dehydrogenase 2)
- ARSD (arylsulfatase D)
- AKT3 (AKT serine/threonine kinase 3)
- CORO1A (coronin 1A)
- ARL6IP4 (ARF like GTPase 6 interacting protein 4)
- ADAMTS2 (ADAM metallopeptidase with thrombospondin type 1 motif 2)
- CBR3 (carbonyl reductase 3)
- ARHGAP35 (Rho GTPase activating protein 35)
- CNOT8 (CCR4-NOT transcription complex subunit 8)
- BCL7A (BAF chromatin remodeling complex subunit BCL7A)
- FXYD5 (FXYD domain containing ion transport regulator 5)
- SSTR3 (somatostatin receptor 3)
- TNFRSF4 (TNF receptor superfamily member 4)
- DICER1 (dicer 1, ribonuclease III)
- SIKE1 (suppressor of IKBKE 1)
- PLXNA1 (plexin A1)
- APC (APC regulator of Wnt signaling pathway)
- CYP3A43 (cytochrome P450 family 3 subfamily A member 43)
- ASAP3 (ArfGAP with SH3 domain, ankyrin repeat and PH domain 3)
- AAK1 (AP2 associated kinase 1)
- AMACR (alpha-methylacyl-CoA racemase)
- ETHE1 (ETHE1 persulfide dioxygenase)
- GSDME (gasdermin E)
- ZNF862 (zinc finger protein 862)
- GPLD1 (glycosylphosphatidylinositol specific phospholipase D1)
- ARMC9 (armadillo repeat containing 9)
